BRD-K74103290
Homo sapiens, Harmonizome dataset LINCS L1000 CMAP Chemical Perturbation Consensus Signatures

Set type: small molecule perturbation
Association: gene-small molecule associations by differential expression of gene following small molecule perturbation
Measurement: gene expression by L1000 assay

Increased expression (213):
CSK, PDSS2, SRPRB, SASH3, TAF5L, LRRC40, GTPBP8, KRT8, SFXN1, GOLGA8A, DHPS, CYP2A13, HEATR6, KRAS, AKAP10, HOXA10, TIMM9, MIR124-1HG, THOC5, ZMPSTE24, GYG1, NDRG3, MYT1, ENTPD6, NAA40,
MTCL2, NFYC, ASIC2, CTSW, PATZ1, PMS2P5, FAHD2A, MAPKAPK3, SNRNP35, COL4A4, TNFRSF9, GMNN, SPOCK1, METTL2B, EOGT, MTCH2, GRM1, BCL2L1, PSME3, TAX1BP3, ARID5A, WDR6, MT1X, ZNF337, TOP3A,
MAPK1IP1L, SARS2, DNAJB12, NDUFB2-AS1, DDX4, DENR, PYGB, POMZP3, DDRGK1, ZBTB44, DECR1, CACNA1D, CDH18, MAP3K20, PPP1R17, STAT4, AP5S1, DEDD, GATD3, SURF1, SFPQ, GABRA1, PRND, TBL2, HNRNPUL1,
ABHD14A, TTC19, AKIRIN1, RANBP17, NR6A1, PLA2G2D, AOX1, BCL7A, AGBL5, EXOSC2, YARS2, TOE1, TRIP10, MMACHC, EIF4E, ADGRE2, LSP1, BRD9, CCDC57, PPIP5K1, TMEM177, TMEM184C, GPSM2, PSG1, ESR2,
USP22, C12orf43, SP4, WTAP, CRTAM, MPP3, CXCR3, NAA50, RMND5B, NDUFS6, LINC00667, CLASP2, CNNM3, BCAS3, PRL, FAM50B, MAB21L1, EIF2S1, WSCD1, WARS2, ZNF45, KLK2, NEK4, TNF, POLR1D,
RABGGTA, TTC12, SOCS7, SCN2A, PPIF, STAG3L4, STEAP4, ERI3, MUC1, NOX4, PCLO, CCL19, ZEB2, MRPL4, SMURF2, ALDH3A2, CHD3, NUAK1, RBM25, SYT17, PDCL, ZNF136, CBX3, AAK1, FGF12,
ANAPC2, ZCCHC10, GEMIN8, VAV1, VSIG10, TRMT9B, POLR2J4, SMG7, NDNF, GABRG2, UNC45A, CILP, RRM2, C1orf56, CHTOP, EMC9, DMRT1, ADAM17, SRSF6, MTMR9, TRIM33, NEFH, TMEM223, ZNF669, COMMD4,
ACTR8, TTC38, PTPN4, ZMYM2, ZSCAN12, REG1B, BIRC5, COL4A3, KLHL29, SIKE1, PINLYP, SLC25A30, IL1B, SIRPG, TAOK1, MDH2, SMARCD3, TSKS, RASSF8, LAT2, SOCS3, GCAT, STAG3, GAPVD1, PPP4R1,
SHC3, IFT22, UQCR10, MRPL2, STXBP5L, RPGRIP1, TNIP3, DNMT3B, CCN5, TSNAX, HPRT1, CEP112, CDC25A

Decreased expression (192):
CDK2, UBE2A, PAPSS1, PER3, FCGRT, KRCC1, DUSP11, SPTLC2, ITPRID2, AP3B1, PTTG1IP, MAN2A1, CREG1, ITGB1, SH3BP5, ZNF395, SPTLC1, TBCA, HMGCR, HLA-C, SERTAD2, TRIP11, ABCD4, MTO1, KLF8,
LGR5, RTCA, GOLGA5, JAK1, SEPTIN2, PGF, PRODH, KCNN3, YWHAH, HLA-B, EPRS1, DAP3, DCTD, ZFAND5, TTN, OPN3, KHDC4, STAM, NCBP1, YKT6, RFC1, SERPINI1, UNC93A, CAB39, BST1,
HERPUD1, NRGN, EPHB6, PDIA4, TSC22D3, ATP2C1, SDF4, TENT5A, NECAP2, TUBB1, ZFAND3, IFNA17, CAMKV, ZRSR2, UNC5B, CDH4, ESM1, SCP2, H2BC9, GAS6, THAP9-AS1, ADD3, EMP1, OSTF1, PLEKHA1,
RCOR1, CASK, GPR88, SCTR, ATF6, ZC3H13, COPB2, SECISBP2, ITM2C, SPG21, FNDC3B, AHSA1, KRT75, PDS5A, PCBP1, SF3B1, NPR2, DLG1, LPAR3, TJP2, UBR7, AOC2, BHLHE40, ANKS1B, NCK1,
RAB11A, AFF1, TNPO3, B3GNT2, MXI1, UBE2V1, NUCLEOLIN, PPP2CB, HMOX1, RXRG, VIM, HSP90AA1, DNAJA1, SEC23IP, INSIG2, OSBPL1A, PDIA6, OPTN, ARPC2, VAMP3, LYPLA2, NDFIP1, HLA-G, CTNNA1, KRT9,
SMU1, CDK20, PJA2, OSER1, CRLF1, HLA-F, CDC50A, SERP1, NFIL3, FDPS, LY6H, LRRFIP1, BEX4, DDIT4, EDRF1, GOLGA4, RSU1, SQLE, IMPA2, IGF2R, NUMB, METRN, SDF2L1, BTG1, RSRC2,
LTA4H, DRD3, ARL4C, ICMT, DHX57, COL9A3, UBXN4, FAM117A, PPWD1, SLC39A2, HDAC2, KLC1, NAA35, CHRNE, CLEC2B, FEZ2, SLC20A2, MED17, SYF2, ELANE, HSD17B4, MAPK14, MAG, SH3GLB1, PSMD1,
GNAQ, CRELD2, LYST, TMEFF1, KRT37, PDE8A, COXFA4L2, KCNG1, GNG12, FN3KRP, CLIC4, PLXNA2, ACTN1, SCFD1, SH2B3, MYLIP, CEP85
